Organism: Homo sapiens
Source: Harmonizome dataset LINCS L1000 CMAP CRISPR Knockout Consensus Signatures
Set type: gene perturbation
Association: gene-gene associations by differential expression of gene A following perturbation of gene B
Measurement: gene expression by L1000 assay

Increased expression (249):
GNAS CHAC1 LCN2 WDR7 S100A8 ATP6V1D ISG15 LGALS3BP ATF3 MX1 RGS4 MLPH OLFM4 PEG10 CRABP1 IFI6 ASS1 GREB1 NIBAN1 IFITM1 NFATC3 LCP1 SRPX ARG2 CXCL8
GPM6B HDAC9 IFIT1 THBS2 IFI27 SLC5A6 SCUBE2 ALOX5 ASPN ARMCX1 MT1E RTN2 NSG1 ARID4A ECM1 RRAGD G0S2 SP110 CYP4B1 IFI44 DLK1 PITX3 BANK1 IFIT3 H2BC5
MICAL2 SFRP4 CSRP1 ANXA3 AMIGO2 OAS2 CRISP3 CCL20 HSPA1A IFIT5 MT1HL1 ALDH1A3 MYBPC1 MT1G CDH1 MT1X CLDN3 EGR3 MKNK2 RFTN1 ACP3 SOCS2 IKBKE BTG2 HSPH1
MYH10 CEP15 LGALS13 TNNT1 SARS1 CAST CHI3L1 MT1H MT1F ABAT NUDT4 PDZK1IP1 MME GULP1 MDK SFRP1 ANK2 AKR7A2 HS2ST1 NEDD9 IFITM3 NCF2 FABP4 ATP6V1H RIGI
BCL2A1 STAT3 LBH PYCARD BST2 CHST15 PSMB9 TM4SF1 RSAD2 PCYOX1L OGN LIF TIMM22 C7 CAMP UBE2L6 SORT1 PSMB8 SCG5 GABRP CKM NXN PCP4 GDF15 GSTM3
CFB HERC6 PLAT CX3CL1 ZFPM2 METRN ARMCX2 ACTA2 DKK1 AKT3 IFI35 OSBPL10 ACTG2 BEX3 SAMD4A MOSPD1 CDKN1A PKIA SEZ6L2 ITGAM DNMT3A NELL2 QPRT MMP7 ZFP36L1
MT2A HOMER1 GBP2 SST WWC1 PIK3CD MMP8 WIF1 C14orf132 KRT15 NES DEFA4 MSLN COL9A2 RIPOR2 CTH HK3 ZFYVE26 HACD1 PDE8B TNNC1 LAMP3 LYPD1 ATP5F1E PUDP
SRGN KLK3 UBFD1 SERPINB8 NCAM1 WARS1 GMPR GSPT2 H2AC6 PRAME PHLDA1 IRF9 BAMBI TMC5 CASP10 PMEPA1 C1orf54 SYNM OXTR OAS1 CYP1B1 CXCL1 SEMA3C IFIT2 PRSS21
SLN SOAT1 PNMA8A SORD CNN3 FOXO1 SMPX WDR26 SP100 STC2 PEG3 GPD1L LRRC17 HERC5 XPO7 CHD7 CDH3 LDB3 CEMIP CD200 ACTN1 WLS DPYD NARS1 CYB5R1
RAB29 TNNC2 DCN TPP1 KLK11 NUDT9 RASGRP1 CAPN3 SLC6A14 ZMAT3 IFI44L PLIN2 IL1RN PHLDA3 TMOD1 SH3GLB1 RNF167 GTPBP2 GADD45A EVI2A NUP58 MFSD12 MICB SNAI2

Decreased expression (249):
MAP7, ENPP2, SELENOP, AKR1C3, CA2, CLU, ADAM28, PERP, FGFR3, IMPA2, HPGD, TOX3, CFH, SSBP2, GRIA2, ALDH1A1, HERPUD1, FIS1, NTS, PMP22, TMEM176B, AKR1C1, C1QB, PDZK1, DDX39A,
PAN2, CST3, TNC, VCAM1, TFPI, HMGCS2, DAPK1, TSPAN13, CXCL14, SLC27A2, DSE, CA12, CRIP1, TPSAB1, C1QA, S100P, CEBPA, MTCL1, PLK1, RPS5, ID1, SEPTIN10, PBK, GRB14, MS4A6A,
SPRR1B, FBN2, CD14, PGAM1, AKR1B10, COXFA4L2, GNAI1, MCF2L, SLC3A1, TMEM267, RPS4Y1, GPX2, CPB1, GCK, PHACTR2, REV3L, CPVL, HMGB3, ANPEP, GLUL, HSD17B2, FYN, KIF20A, NOVA1, KIF5B,
GATM, SLC26A2, AGR2, TCF4, TXLNA, UGT2B28, PER2, AKAP8, RHOA, UBE2S, SERPINB2, SLC1A3, PCF11, PSMD10, FCGRT, SEMA6A, ABCG1, PTER, ZMIZ1, NNT, ABCB1, SRC, AHI1, RGS13, KRT6A,
PNISR, CPS1, TPD52L1, ETNPPL, CYP26B1, F13A1, MET, CCL19, LGR4, CEP55, NPR3, UAP1, NNMT, PLTP, HSPA4L, CGA, SLC9D1, SPINK2, AKT1, SLC17A3, AHR, CP, TMEM176A, EGLN3, NPM3,
SDC2, CSTA, ALDH3A1, DKFZP586I1420, EZH2, PEX3, RAMP3, HMGB2, UGT2B17, PRC1, INSIG1, MBD1, MDFIC, RGS1, SCGN, ALDH18A1, RPS6KA5, DAB2, PILRB, UGT2A3, HS3ST1, AUTS2, RGS5, NCK1, KIF23,
ADH1C, TXN, SNRNP70, PNN, BAD, CLDND1, KDM5D, CST4, PRPF31, SNRPB, HHEX, KRT6B, RBM3, NDRG1, AKR1C2, ADAMDEC1, HSPA14, TMEM14A, RSRP1, SPRR1A, CLCA2, OLFM1, PLS1, IGFBP6, SYT1,
SLCO2B1, HOXC6, AMD1, UBR5, CASP2, PTPN13, CDKN3, RBPMS, CEACAM5, SH3BP4, SACS, TCTA, KCNE4, BMI1, SERPINB3, RAB40B, PER3, KATNA1, SNRPA, INSM1, LUC7L3, ASPM, HMGCS1, ALDH8A1, ANKRD10,
STK26, DPM3, CXCL9, POLE2, TFEC, NUSAP1, RNASE1, WNT5A, HAVCR1, UGT2B15, FCER1A, EPS8, GLCE, MST1, DDX46, ENPEP, SIRT3, FBLN2, KRT20, SLC27A5, CKS2, FGF13, CCDC92, MRPS30, GBA3,
GAB2, LPAR1, KCNK5, CLCA1, DLGAP5, GET1, SPC25, MAP3K4, IL18, CD163, HPR, SF3B1, FAM3C, PCDH9, EVL, COPS7A, TNFAIP6, GZMB, ELP1, HP, EHHADH, ASPH, PPP1R14B, LACTB2

Set: PTGFRN
prostaglandin F2 receptor inhibitor.  (NCBI Entrez Gene Database, 5738)
Link: https://ncbi.nlm.nih.gov/gene/5738
